CPC006 HEPG2 6H-BRD-K31342827-12.12
Homo sapiens, Enrichr library LINCS L1000 Chem Pert

Set type: genes differentially expressed after treatment with a drug or compound
Resource: https://clue.io/

Up-regulated or higher (67):
TMEM143, MEAK7, KCNMA1, CCND3, ENDOU, CLCN7, ITCH, ARPC2, CDH3, HTR5A, EP400, ITGB4, CEP85, SH3BP5, ASB4, BBIP1, IFT122, TCF12, KIF18B, ADH5, HSPG2, BAG3, ICAM1, SYTL2, NAXD,
ITGA2B, DDX28, RPAIN, FN1, JPT2, ACTG1, CEP76, BMP10, DDIT4, FAIM, ARSD, CDC40, ABCA5, GUF1, KCNK5, PTPRJ, CYP2E1, CLPX, DSG2, NPAT, CSHL1, NTRK2, P4HTM, DDB2, ALDH3A1,
CYP51A1, BATF, DDX31, NRXN2, CDC45, BCKDHB, CAPG, CA4, ABCA6, PVR, RAB3GAP2, CARMIL1, HDAC6, SLC5A6, DYRK1B, ZNF329, CBFA2T2

Down-regulated or lower (37):
ABHD5, ACTR5, ADIPOR2, AK2, AKAP13, AKIRIN2-AS1, ALPG, AMPD1, ANKRD12, APEH, ARTN, ATXN2L, BCAT1, BEX4, CD81, CDC14A, CUL9, CYB561, CYP1A1, DIAPH1, DPM3, DSP, ELK4, EP300, GABRA4,
GAP43, GATA2, GRM4, ICAM3, IL1B, IL6ST, MELK, MYDGF, NPY, PRB1, PRDX6, XK
